furaltadone
Homo sapiens, Harmonizome dataset LINCS L1000 CMAP Chemical Perturbation Consensus Signatures

Set type: small molecule perturbation
Association: gene-small molecule associations by differential expression of gene following small molecule perturbation
Measurement: gene expression by L1000 assay

Increased expression (2):
SKP1, MYOZ3
